CRCGN017_MCF10A.TP53.M_24H:H18
Homo sapiens, Harmonizome dataset Carcinogenome Chemical Perturbation Carcinogenicity Signatures

caffeine 11.33 um perturbation at 24 h in MCF10A.TP53.M (Carcinogenome)

Set type: small molecule perturbation
Association: gene-small molecule perturbation associations by differential expression of gene following small molecule perturbation
Measurement: gene expression by L1000 assay

Increased expression (10):
ST6GALNAC2 PLEKHJ1 IKBKB ACAA1 MCUR1 RAB31 HDGFL3 SH3BP5 HBA1 TUBB6

Decreased expression (8):
TXNDC9, HSPA8, TUBA4A, PPP2R5E, BASP1, SLC7A5, CLTB, SPAG7
